Set: ZD 7288
Species: Homo sapiens
Database: Enrichr library Proteomics Drug Atlas 2023
Set type: proteins whose abundance changes after treatment with a compound
Resource: https://www.nature.com/articles/s41587-022-01539-0

Up-regulated or higher (148):
F2RL1, DNASE1L1, PSEN2, MYORG, TIMM8A, ENTR1, CALM2, ATP6V0D1, ZNF101, PLK4, SLC38A12, IL13RA1, ZBED4, GAS6, COBL, CYBA, ZNF584, H1-2, FAR1, NASP, NME3, MMP14, PTMA, TMC6, WWOX,
ZNF761, BHLHE40, UBE2H, FBLIM1, USP46, HMGB2, SEMA4D, BSDC1, MED22, EIF3K, CAMTA1, NDUFAB1, RCBTB1, PDGFC, COPS4, TTC1, PFKFB4, TBC1D13, ZNF518B, SLC9A6, SLC25A21, WWC2, SLC6A8, PFKFB1, ATP6V1E2,
TPCN1, WDR89, CCNDBP1, VSNL1, F10, DDTL, CACNA2D2, LYST, ZBED6, PXYLP1, PAFAH1B2, PFDN5, KCTD2, DLEC1, BCL2L1, DOHH, PDCD6, CLCN6, DEPDC1, HPCAL4, CD151, UPRT, SAXO6, GINS4, TRIM23,
CELSR3, KCTD5, TRIB3, ZNF319, CYB5B, RAD23B, ADAM19, APOBEC3F, ADI1, RCN2, SMIM12, BFAR, RWDD1, TACSTD2, CDC34, CDK2AP1, AARSD1, CD320, NDUFA3, SLC35E1, SMAD1, BOD1, MYL3, PEX5, DUSP7,
TNNC2, ORMDL1, LRRC58, SGTA, NENF, SIGIRR, DGKD, TMEM222, ZNF485, SLC2A3, MAGI1, REEP3, CNPY2, JAG2, TNKS2, TWF1, POLQ, DENND11, TMEM11, MALSU1, SEPTIN7, ANKRD39, MYBL1, SUMO2, PCLO,
NDRG1, APOBEC3D, TMEM65, MDM4, POLR1D, FNTA, NAV3, TEAD2, SP100, ANGPTL4, CNIH4, PRKCH, UQCRH, SEMA6B, SON, BLOC1S4, DHFR, LTN1, EIF5A2, AKR1C3, COQ10B, HIKESHI, TOMM5

Down-regulated or lower (145):
USP19, LAMA5, AGPAT4, TM7SF3, TANC2, NOVA1, ARHGAP22, OSTM1, CDKN1B, HIPK1, TECPR2, ANTKMT, RAMAC, PMFBP1, SNX25, CABLES2, METTL25, MRPL52, ZMYND19, ARHGEF4, SELENOT, CYTH2, FADS3, CSNK1G3, NFIB,
ITGB1BP1, CDPF1, GBA2, EPM2AIP1, CTSC, ZMAT5, ACAP3, JOSD1, FOXRED2, MATR3, CAMTA2, MSRB2, SLC27A3, ASB7, KDF1, DERPC, BCL6, TMTC2, AP5Z1, GDF15, GNPAT, KALRN, PON3, DGCR2, FBXO45,
KDM6A, SIPA1L2, SCMH1, CEP85L, PRG4, HGFAC, SLC41A3, SLC37A4, GFOD2, ZNF544, SUCO, P2RX4, DHRS1, TMEM51, CKS1B, USF1, TAF5L, SLC20A2, ZNF532, TMEM184A, DHRS2, UNC13D, ZMYM6, DCHS1, COL1A1,
PRELID3B, SEMA3C, ZFP90, KIF26A, WDR77, HMCN1, HEXIM2, UQCRB, RHOQ, ALK, MEF2A, TAX1BP3, SPATA13, PXN, SP4, APOE, ZNF239, MYL9, CHAC1, SNRPC, OSBPL7, FKBP1A, ABCB1, MEST, ABCC2,
RAB17, TMEM242, ADGRG6, SARDH, RHBDD2, MYZAP, SLC1A4, F5, ZNF692, HBA1, FBXL20, IGFBP2, PCGF5, PPARD, PAH, TTC31, ZNF600, FBXW4, CDKN1A, KRTCAP3, CCND3, ENO1, CROCC2, SMARCC2, VCF1,
HSD11B2, PIGW, SPEG, PALB2, KDELR2, HSCB, PLXND1, CAB39L, MINDY4, CREB3L2, SNTB1, NKAPD1, FBXO33, GALNT12, BTBD3, RIOX1, FICD, GTF3A, PYGO2, LATS2
